Organism: Homo sapiens
Source: Enrichr library LINCS L1000 Chem Pert
Set type: genes differentially expressed after treatment with a drug or compound
Resource: https://clue.io/

Up-regulated or higher (110):
PROS1, CTRB2, STIMATE, AHNAK, SMC1A, TP53, SLC27A3, CD40, BLCAP, DUX1, ZNHIT1, APEH, AICDA, PMM2, APBB2, B3GALT1, PRPF18, ADAM22, BCAN, HSPH1, ANKRD12, DMAC2L, HDHD5, BLOC1S1, KCND3,
ABCA1, CREBL2, FDFT1, ERLIN1, F13B, FKBP1A, EP300, PKP3, ZNF93, BTN3A3, METTL4, ERGIC3, ADRA1A, DTL, CNMD, ALDOB, DYNC2LI1, E2F1, CGGBP1, PTK2B, MPIG6B, ARHGAP25, VWA7, GAS2, IGHM,
ZRSR2, DDX18, LYRM1, H3C12, COL6A2, LOXL1, EPHA7, TLCD3A, CASKIN2, CCR3, ASRGL1, HESX1, HLF, LOC389906, ARF6, TOMM70, ILK, KCNK1, ADAM23, BLNK, GPATCH8, CCL17, EMILIN1, CD81, PLCE1,
GYG2, RAC2, BNC2, TMEM258, USP14, CDHR1, AMT, GRID2, XYLB, PPP2R5D, KLHL21, OGFRL1, MAP2K7, CAV2, NR0B1, SH3BP5, CLN3, HMOX2, CSPG5, MBNL2, CEACAM5, GNL3LP1, PCCB, MAIP1, AMZ2,
C11ORF48, ANXA2P1, POLR1HASP, LOC100170939, NR0B2, CAT, ZP2, RPAP1, SYNGR3, GMPPA

Down-regulated or lower (92):
- INO80B (INO80 complex subunit B)
- SLF2 (SMC5/6 complex localization factor 2)
- NRIP3 (nuclear receptor interacting protein 3)
- AASDHPPT (aminoadipate-semialdehyde dehydrogenase-phosphopantetheinyl transferase)
- COX7A2 (cytochrome c oxidase subunit 7A2)
- DICER1 (dicer 1, ribonuclease III)
- COPS7B (COP9 signalosome subunit 7B)
- DEFB1 (defensin beta 1)
- ZNF10 (zinc finger protein 10)
- OR10J1 (olfactory receptor family 10 subfamily J member 1)
- PHC1 (polyhomeotic homolog 1)
- ALDOA (aldolase, fructose-bisphosphate A)
- IL1R1 (interleukin 1 receptor type 1)
- IFT81 (intraflagellar transport 81)
- PIN1 (peptidylprolyl cis/trans isomerase, NIMA-interacting 1)
- ZNF493 (zinc finger protein 493)
- DBP (D-box binding PAR bZIP transcription factor)
- DPT (dermatopontin)
- PSMB10 (proteasome 20S subunit beta 10)
- ASB4 (ankyrin repeat and SOCS box containing 4)
- ZNF132 (zinc finger protein 132)
- KLK13 (kallikrein related peptidase 13)
- IFFO1 (intermediate filament family orphan 1)
- CAPN3 (calpain 3)
- SHC1 (SHC adaptor protein 1)
- MAP2K2 (mitogen-activated protein kinase kinase 2)
- CXCL2 (C-X-C motif chemokine ligand 2)
- CPSF7 (cleavage and polyadenylation specific factor 7)
- BECN1 (beclin 1)
- DENND3 (DENN domain containing 3)
- TRAPPC6A (trafficking protein particle complex subunit 6A)
- MIF (macrophage migration inhibitory factor)
- DENND1B (DENN domain containing 1B)
- KNG1 (kininogen 1)
- CD8B (CD8 subunit beta)
- ATP2A3 (ATPase sarcoplasmic/endoplasmic reticulum Ca2+ transporting 3)
- DGCR6L (DiGeorge syndrome critical region gene 6 like)
- CNOT8 (CCR4-NOT transcription complex subunit 8)
- AHCYL2 (adenosylhomocysteinase like 2)
- KIR2DS2 (killer cell immunoglobulin like receptor, two Ig domains and short cytoplasmic tail 2)
- ATP8B2 (ATPase phospholipid transporting 8B2)
- LBR (lamin B receptor)
- PPID (peptidylprolyl isomerase D)
- FUT9 (fucosyltransferase 9)
- LRP10 (LDL receptor related protein 10)
- GRIN1 (glutamate ionotropic receptor NMDA type subunit 1)
- NHLRC2 (NHL repeat containing 2)
- PLSCR1 (phospholipid scramblase 1)
- ATP6V0E1 (ATPase H+ transporting V0 subunit e1)
- ARID3B (AT-rich interaction domain 3B)
- MARS1 (methionyl-tRNA synthetase 1)
- ANAPC5 (anaphase promoting complex subunit 5)
- CLUL1 (clusterin like 1)
- APAF1 (apoptotic peptidase activating factor 1)
- EBP (EBP cholestenol delta-isomerase)
- TAX1BP1 (Tax1 binding protein 1)
- MNAT1 (MNAT1 component of CDK activating kinase)
- SLC39A4 (solute carrier family 39 member 4)
- BABAM2 (BRISC and BRCA1 A complex member 2)
- PSORS1C2 (psoriasis susceptibility 1 candidate 2)
- FLAD1 (flavin adenine dinucleotide synthetase 1)
- NET1 (neuroepithelial cell transforming 1)
- BCL6 (BCL6 transcription repressor)
- MSH6 (mutS homolog 6)
- HSPA1A (heat shock protein family A (Hsp70) member 1A)
- ALDH3B1 (aldehyde dehydrogenase 3 family member B1)
- CLEC1B (C-type lectin domain family 1 member B)
- FBRS (fibrosin)
- GPR161 (G protein-coupled receptor 161)
- CAPN9 (calpain 9)
- MTCL1 (microtubule crosslinking factor 1)
- CD7 (CD7 molecule)
- ALDH9A1 (aldehyde dehydrogenase 9 family member A1)
- PDE4DIP (phosphodiesterase 4D interacting protein)
- CCNC (cyclin C)
- COPS8 (COP9 signalosome subunit 8)
- CBLB (Cbl proto-oncogene B)
- DNAJA2 (DnaJ heat shock protein family (Hsp40) member A2)
- GNPAT (glyceronephosphate O-acyltransferase)
- ALDOB (aldolase, fructose-bisphosphate B)
- UFM1 (ubiquitin fold modifier 1)
- ARHGAP35 (Rho GTPase activating protein 35)
- ASS1 (argininosuccinate synthase 1)
- BBLN (bublin coiled coil protein)
- DNAJB2 (DnaJ heat shock protein family (Hsp40) member B2)
- DUSP3 (dual specificity phosphatase 3)
- PARD3 (par-3 family cell polarity regulator)
- LHCGR (luteinizing hormone/choriogonadotropin receptor)
- DNAJB4 (DnaJ heat shock protein family (Hsp40) member B4)
- WIPF2 (WAS/WASL interacting protein family member 2)
- IL6ST (interleukin 6 cytokine family signal transducer)
- ETF1 (eukaryotic translation termination factor 1)

Gene list: CPC010 MCF7 24H-BRD-K05331696-10.0
